Organism: Mus musculus (genes given as human orthologs)
Source: ChEA3 benchmark signatures
Content: genes that go down after a single transcription factor is knocked out, knocked down or overexpressed (GEO study)

Genes (248):
FHOD3 SPATA1 COXFA4 ST6GALNAC2 RPL36 ADIPOR1 RPS8 NR2E3 RP1 SGTB COMMD1 OSGEP GNB1 UQCC3 SUSD3 CCDC24 SLC25A5 ICMT NDUFS2 SLC25A33 RPS15 PDE6D CKB ACSL6 BBS7
TULP1 RPLP2 ARL3 FAM107B SLC24A1 PDE6B PCBP4 CCDC126 FAM161A RDH12 IPMK MAP2 RPL23A CRB1 GUCA1B TNFAIP3 NXNL1 CACNA1F CSGALNACT2 CRX PANK4 CDHR1 ZSCAN26 GNB5 ARR3
PEX5L IMPDH1 TRAF3IP3 TARBP2 RPL4 ALPL KLHL18 LSM14B KCNE2 RMDN3 ELOVL4 VMA22 EIF3F RBP3 TBC1D8 CCT5 TENT4B SYP GRTP1 DPCD PLCXD2 USP33 MPP4 RTBDN TLCD3B
UFSP2 PCP4L1 WDR31 MMD2 SLC17A7 RPE65 RPL31 NRL TRAFD1 LDHA FNIP2 VTN RPGRIP1 SLC4A7 FRMPD1 SMARCC2 ATP11B NDUFV3 HSBP1L1 TBC1D24 PCBP2 SLC16A6 AIPL1 TAB3 NT5E
NXNL2 EML3 FAM3C FAU IER3 OAZ1 ZDHHC16 NADK2 UROD FABP12 HSPA4L RS1 PKM PROM1 UNC13B PPA1 PCMTD2 CC2D2A ADCY6 CKMT1A CTIF TMEM230 ATP6V0E2 BBS5 OPN1MW
TMEM170B ESRRB FYCO1 RHO MAN2A2 GZMM PSMC3 BBS9 GNAT2 POLG2 ACKR4 SHISA2 FAIM RHOT1 PPEF2 VOPP1 CPLX4 TTC8 GNAZ SLCO1C1 GNGT1 UQCRH KCNB1 HK2 SERINC4
PGAM1 PLCH2 C2CD2L SYNE3 TMEM237 CCDC107 ARG2 PLK5 SAXO6 NEUROD1 RNF123 ACADVL WDR17 B4GALT1 RABGEF1 NDUFA13 PPP1CC MEF2C PDIA5 ZBTB18 PITPNM3 PACSIN2 CHGB EGLN1 ANKRD33
PRPH2 UAP1 KPNA2 CCDC136 GAPDH EBPL OPTN UNC119 FSCN2 PPP3CC ANKRD33B RPL17 SEPTIN4 IMPG1 CD81 CABP4 CYTH2 GPX4 REEP6 RP1L1 ELOVL2 CNGB1 CERK HILPDA OTUD7B
TLCD5 RNF207 CRLF3 TMEM106C PDE6H UPF3B PDE6C LLGL2 EGFLAM ABCA4 RPL27 RGS9BP CDR2 PRR14 LRIT2 YBX3 PNPLA3 PITPNM1 RPL19 GUCD1 SH2D1A LYAR ROM1 RNF150 MIRLET7D
CDS1 GRINA CACNA2D4 CNGA1 KCNJ14 PDE6G MRFAP1 GUCA1A NLK GNAT1 ABHD14A GLB1L2 SLC1A7 AGPAT3 CCNDBP1 UCKL1 SLCO4A1 RPL8 GPSM1 RORB ELMOD2 TOB2 ATP5F1B

Experiment: NEUROD1 KO MOUSE GSE35396 CREEDSID GENE 3093 DOWN
